Set: BRD-K86797399_pracinostat_MCF7_24_h_0.04_um
Species: Homo sapiens
Database: Harmonizome dataset LINCS L1000 CMAP Signatures of Differentially Expressed Genes for Small Molecules
Set type: small molecule perturbation
Association: gene-small molecule associations by differential expression of gene following small molecule perturbation
Measurement: gene expression by L1000 assay

Increased expression (81):
ABAT, AGR2, AGT, ALDH1A3, AMDHD2, AP3S1, APOD, APPBP2, BEX1, BEX4, CAMK2N1, CCL21, CFB, CHGB, CHRDL1, CORO1A, CP, CRYAB, CTBP2, CXCL13, CYB5A, CYFIP2, DDIT4, DHRS7, DNAJC12,
DST, FAXDC2, FGB, FOXO4, GALNT6, GLRX, GPM6A, GRIA2, HSPA12A, IGFBP6, LDOC1, MAN1A1, MAOB, MVP, NDRG1, NEFL, NEFM, NMNAT2, PAM, PCP4, PCSK1N, PEX11A, PLIN2, PPIC, PTGDS,
PYGL, RAP1GAP2, RARRES1, RBP4, REEP1, RTN1, S100A14, S100P, SCG5, SCGB1D2, SCGB2A1, SERPINA3, SERPINF1, SLC1A1, SNHG32, SORBS1, SOX9, STK26, STMN2, SYT1, TENT5A, TFAP2B, TFF1, TMEM176B, TOX3,
TRIM37, TSPAN13, TSPAN31, UCHL1, ZIC1, ZNF91

Decreased expression (35):
GJA1 FZD6 BUB1 MECOM MAGEA3 NLRP2 PLK1 ADI1 KIF20A FGFR3 CDC20 BHLHE41 NTS DDX3Y PSAT1 1060P11.3 COL1A1 LIG1 POSTN MAGEA1 MAGEA6 COL5A2 P3H2 PLAC8 NID2
APOBEC3B FGFR2 NEK2 KIF14 FBN1 ALOX15B EFEMP1 COL3A1 MAGEA12 CREG1
